BRD-K22229373
Homo sapiens, Harmonizome dataset LINCS L1000 CMAP Chemical Perturbation Consensus Signatures

Set type: small molecule perturbation
Association: gene-small molecule associations by differential expression of gene following small molecule perturbation
Measurement: gene expression by L1000 assay

Increased expression (267):
SYNGR3, CD14, PNKP, RASSF2, KIF2C, FGFR2, TBP, SIM1, WLS, DLK1, PTOV1, PLCL1, WASHC4, SUZ12, CKMT2, FXR1, AUH, GNAS, PACRG, EML1, NELFE, MYO7A, MYF6, PGCKA1, SLC6A8,
FOXI1, FAF1, EIF2B2, ALDH1A1, PSG4, FXYD2, PCBP2, ABCG1, PAX5, ZFAND3, SLC27A6, ARHGAP6, CD40, MVB12B, DAG1, CDK18, ZNF467, LIN7A, POU4F1, CYFIP2, PSG3, SYNE3, LAMA1, CEP68, C5AR1,
TCF7L2, TTC23, MTARC1, HOXB9, CD163, FAM110D, CD79A, TBC1D1, PRAME, ATP6V0A4, OXTR, NUMB, SLCO4A1, FABP3, LIMD2, PAQR5, EMILIN2, TMEM255A, STAG3, RGS5, FBN2, PLCG2, PIEZO1, RWDD1, ADIPOR2,
PCCA, CCNE1, LAMB2, DYNC2H1, CYFIP1, MYL6B, EPPK1, NDUFA3, IGF2BP3, EIF4B, GPC3, CDH16, SLC3A1, WASF2, POLR1D, COX4I1, CDS1, RNF130, TBL1X, SV2A, XPC, WDR45, NR1H3, CCDC181, SKP2,
SLC11A1, MOCS1, KLHL23, AICDA, GNGT1, JAM3, EDDM3B, MAF, ITM2A, MEOX2, IQGAP2, NT5DC2, DMD, ESRRG, IGSF3, SORL1, SYCP2, TNMD, ZC2HC1C, MARK1, PKP2, SLC7A10, ST7, HLA-DMB, DMXL2,
TNNT2, MYO1D, TRIM31, MYF5, RUVBL1, ADAM7, OSBPL2, HCP5, BUD31, CHERP, CLCNKB, CTBS, SMUG1, MTMR1, SPACA9, PERP, SMAD9, F5, ABITRAM, SEMA4G, CWH43, CRISP3, MYOT, ASMT, CPED1,
ITGA6, CAPZB, RABL6, CD22, PEG3, GNL2, EBI3, DSC2, DNASE1L1, MKRN3, CCDC198, SPARC, ABCB6, NDUFA10, DEFA5, NDUFS4, UBE2Q1, STAB1, ING2, STK39, CTDSP2, SEMA6A, XPA, LGALS2, CAPN6,
VSTM4, PSG5, MAP3K7CL, OGDHL, COL15A1, ACAD10, HOXC6, CHPT1, SULT2B1, FGFR1, RBM47, RYR1, EGF, METTL22, N4BP3, EEF1A2, PLAAT3, SLC26A3, MMRN2, ERGIC2, DAP, TTN, MYBPC1, GALT, CYB5R2,
ANXA3, PLSCR1, SUMO1, H2AC25, FABP2, PLEKHO1, AGPAT4, SNAP23, TFF1, ANGPT2, HCN2, LDHB, CCNI, VEGFC, FBXL7, HTRA2, LILRA3, ZNF646, WWOX, ADAMTS1, LRRC31, PABPC1, RCAN2, RETREG1, FAF2,
PDE9A, TNFRSF1B, GDAP2, TCTA, ANKEF1, DST, DVL3, COLEC12, ABCA5, WFDC8, FUCA1, ANXA11, NCOA1, SIAH2, FOXO4, FLT1, GNS, GABARAPL1, SNRNP27, SCN1A, PFDN5, CAMTA1, GP1BB, NID1, RHOT1,
TDRD1, FIG4, PIWIL1, LMO2, UGT2B17, KRT24, CLU, SEMA4A, PPFIBP2, CDH5, EFHC2, MAGI1, PGAP6, PNMA8A, FBXO42, FAM149A, SCAPER

Decreased expression (365):
PAFAH1B3, RHEBP1, TGFB3, CASK, BTK, NUDCD3, NKX2-1, IRX5, KCNA1, PRPH2, FRS2, GGCT, CALCA, SRR, MT1X, TXNDC9, CLDN14, MPP3, C10orf88, TRPC2, SLC17A7, PHACTR1, MT1E, PAEP, GDAP1,
COPS7A, BLK, PLAU, VPS35, TASL, TRHR, EPHX3, SAP30L-AS1, BEAN1, CNKSR2, PLA2G6, RAB15, REEP4, LUZP4, CEP15, STAC, HNRNPA2B1, RLBP1, PCDHGA9, KIF5A, MMP24, TTC19, MRPL4, EXOSC5, MRPL52,
CCNJ, TAOK1, GUF1, RIMS2, IFNA21, JPH3, NBN, EPN2, PRPS2, RCVRN, SP4, H3-3B, TMPRSS5, CH25H, ZNF839, KRT35, GRIN1, SH2D3C, PODNL1, RNF185, NPTX1, ERICH1, PRR36, ZNF532, SFRP4,
BCS1L, CBX3, ZNF721, HAUS2, DECR1, SERPINB4, NEUROD2, CD180, RGS20, STX1A, HAUS6, AKAP5, SATB2, NUP93, REX1BD, PRODH, BRSK2, RAB27B, INHBA, ETV1, CHM, ARFIP2, RHOBTB2, BMI1, PNPLA3,
BAIAP2, CACNA1A, DRAP1, KIF3C, SYN1, NOTCH2NLA, PCDHGB5, KEAP1, NME1, CRYM, HTR2A, COMMD4, PFN1, CASP6, MLPH, CACNG3, RIMBP2, TGFBR1, FRAT2, NPTXR, ZNF549, CLEC1B, LZTS1, TRIB2, RHBDD3,
NDOR1, PRMT7, RNF167, DIP2A, DESI1, IL22, MTAP, EPOR, RPS28, NFATC4, ZNF8, LAMP5, SIRT6, APOL5, EPYC, PTGS2, MCMBP, GRP, NAT1, ABCC8, PCDHGA3, THBD, SLC20A1, QPCTL, CDK3,
OR2J2, PSPH, NECAB2, GRPR, FBXW12, CALB1, LIF, SEC61G, CXCL8, RPL13P5, RBM12B, PRR14L, OR2S2, AVPR1B, TMEM100, PSMB6, COPS7B, PTCD2, KRT84, ABHD5, MMP13, OCA2, AVL9, TBR1, ANKRD1,
MICAL2, HMGB3, YJU2B, P2RX7, PTMA, SEZ6L2, KCNJ14, PCMT1, PITPNM3, SLC25A30, SRPK1, ENTPD3, XRCC6, UNC5B, HADHA, IKZF2, GPR39, PCDH12, BTN2A3P, LOC283683, IL12RB2, WDR77, PTGIR, TBCC, CEL,
CNTN2, FCGR2B, HP, PYHIN1, CXCR1, TNFRSF25, DHX15, ATP8B1, SCNN1B, RBL1, KMT5B, RUSC1, TRPV1, ITGB3, KCNQ3, SMG1, RPAIN, PTGER1, POLR3G, CAMK1D, PIGN, VPS53, TLL2, FBXW10B, CA1,
CADM3, PIGL, GPATCH4, PCSK1N, DNAJC17, ATG16L1, LHX3, ZDHHC6, ZBTB33, SLC34A2, SLC5A7, DNAJA4, PRDM10, WDHD1, ZNF160, DISC1, NR1I2, SSTR4, CYSLTR1, ARF6, TIPIN, MAGEC2, MFSD11, MAPK7, ZCCHC4,
SLC24A2, RASGRF1, PCGF3, SYT5, RUNX1, SPOP, PGS1, PLA2G2E, EIF4A1, IFNA2, APTX, PSG9, SLC67A1-AS, MAPK8IP2, B9D2, ABL2, GLUD1, PAQR4, DPEP1, TRIT1, MLANA, SLIRP, MED31, MT1F, GTF2H3,
DGKI, NPAS2, ANOS1, AVIL, ZBTB6, ACSL5, LRP12, ARHGEF38, SOX21, CHRM2, RUNDC3A, KCNMB2, ZNF576, DDN, SFT2D2, NPR3, KATNBL1, SLC5A4, ERCC4, HSD17B6, CRYBG3, DCAF4, NDST3, PPP3R1, ZP2,
C11orf21, ADRA1B, POMT2, IDI2-AS1, COMP, CPA2, EIF2B4, ADAMTS9, SCN3B, GFOD2, F8, PRR5, AMH, CACNB3, ASH1L, PRDX4, PKNOX2, TNPO1, SLITRK2, POLR1F, CRLF2, PPIP5K2, CSF2, PTPN1, CAMK2A,
FMO4, MAS1, HNRNPAB, CRTC1, STAU1, ASPA, CPA3, KLK12, SNRNP70, SLC22A8, COPZ2, TRIM37, MTHFR, GRID2, KIF17, MAFG, AFF3, HNRNPD, OSGIN2, IREB2, GCLM, TAF4B, UBE2C, STAB2, MPDU1,
RXRB, KCNJ6, LNPEP, BMP10, RPA4, IER3IP1, KIAA0930, SLC6A7, TMEM11, ARHGAP11A, EBNA1BP2, SLC13A3, PTPA, ST6GALNAC5, ANKRD40
